nefopam-4752
Homo sapiens, Harmonizome dataset CMAP Signatures of Differentially Expressed Genes for Small Molecules

Set type: small molecule perturbation
Association: gene-small molecule associations by differential expression of gene following small molecule perturbation
Measurement: gene expression by microarray

Increased expression (99):
- ABCC3 (ATP binding cassette subfamily C member 3)
- ACOX1 (acyl-CoA oxidase 1)
- APOL6 (apolipoprotein L6)
- ARHGAP25 (Rho GTPase activating protein 25)
- ARHGEF10 (Rho guanine nucleotide exchange factor 10)
- ARSD (arylsulfatase D)
- AVPR1A (arginine vasopressin receptor 1A)
- B9D1 (B9 domain containing 1)
- BBLN (bublin coiled coil protein)
- BMP15 (bone morphogenetic protein 15)
- BUB1 (BUB1 mitotic checkpoint serine/threonine kinase)
- CALML5 (calmodulin like 5)
- CCK (cholecystokinin)
- CD47 (CD47 molecule)
- CDHR2 (cadherin related family member 2)
- CDK13 (cyclin dependent kinase 13)
- CEACAM5 (CEA cell adhesion molecule 5)
- CEP135 (centrosomal protein 135)
- CHI3L1 (chitinase 3 like 1)
- COL16A1 (collagen type XVI alpha 1 chain)
- COL1A1 (collagen type I alpha 1 chain)
- COLEC10 (collectin subfamily member 10)
- CSHL1 (chorionic somatomammotropin hormone like 1)
- DMP1 (dentin matrix acidic phosphoprotein 1)
- DTX2 (deltex E3 ubiquitin ligase 2)
- EDN1 (endothelin 1)
- EFCAB11 (EF-hand calcium binding domain 11)
- EGR3 (early growth response 3)
- ELAVL3 (ELAV like RNA binding protein 3)
- ELOA2 (elongin A2)
- EPAS1 (endothelial PAS domain protein 1)
- FABP3 (fatty acid binding protein 3)
- FBLN1 (fibulin 1)
- FBN2 (fibrillin 2)
- FBXL7 (F-box and leucine rich repeat protein 7)
- FCER1G (Fc epsilon receptor Ig)
- FGFR1 (fibroblast growth factor receptor 1)
- FUT6 (fucosyltransferase 6)
- GJA8 (gap junction protein alpha 8)
- GOLGA2P5 (GOLGA2 pseudogene 5)
- HIVEP3 (HIVEP zinc finger 3)
- HNRNPD (heterogeneous nuclear ribonucleoprotein D)
- HOXA9 (homeobox A9)
- HOXB3 (homeobox B3)
- HPSE2 (heparanase 2 (inactive))
- HSF4 (heat shock transcription factor 4)
- ICA1 (islet cell autoantigen 1)
- IDUA (alpha-L-iduronidase)
- IGLJ3 (immunoglobulin lambda joining 3)
- IL1R2 (interleukin 1 receptor type 2)
- IL1RAP (interleukin 1 receptor accessory protein)
- ING2 (inhibitor of growth family member 2)
- INO80D (INO80 complex subunit D)
- KCND3 (potassium voltage-gated channel subfamily D member 3)
- KCNH2 (potassium voltage-gated channel subfamily H member 2)
- LIMK2 (LIM domain kinase 2)
- LRP5L (LDL receptor related protein 5 like (pseudogene))
- MEAK7 (MTOR associated protein MEAK7)
- MMP16 (matrix metallopeptidase 16)
- NAG18
- NCF4 (neutrophil cytosolic factor 4)
- NCOR2 (nuclear receptor corepressor 2)
- NEDD4L (NEDD4 like E3 ubiquitin protein ligase)
- NTRK2 (neurotrophic receptor tyrosine kinase 2)
- NUP188 (nucleoporin 188)
- OSGIN1 (oxidative stress induced growth inhibitor 1)
- PCDHGA3 (protocadherin gamma subfamily A, 3)
- PHLDB1 (pleckstrin homology like domain family B member 1)
- PKD1L1-AS1 (PKD1L1 antisense RNA 1)
- PPARA (peroxisome proliferator activated receptor alpha)
- PRKDC (protein kinase, DNA-activated, catalytic subunit)
- PSG3 (pregnancy specific beta-1-glycoprotein 3)
- RAB3GAP2 (RAB3 GTPase activating non-catalytic protein subunit 2)
- RAB40C (RAB40C, member RAS oncogene family)
- RB1 (RB transcriptional corepressor 1)
- RNF125 (ring finger protein 125)
- RPL10L (ribosomal protein L10 like)
- SIM2 (SIM bHLH transcription factor 2)
- SIPA1L3 (signal induced proliferation associated 1 like 3)
- SLC30A3 (solute carrier family 30 member 3)
- SLC7A8 (solute carrier family 7 member 8)
- SNRPN (small nuclear ribonucleoprotein polypeptide N)
- SPATS2L (spermatogenesis associated serine rich 2 like)
- SPIB (Spi-B transcription factor)
- SPON1 (spondin 1)
- SPTBN5 (spectrin beta, non-erythrocytic 5)
- SRSF7 (serine and arginine rich splicing factor 7)
- TGFA (transforming growth factor alpha)
- TGFBR3 (transforming growth factor beta receptor 3)
- THRA (thyroid hormone receptor alpha)
- TIMP3 (TIMP metallopeptidase inhibitor 3)
- TNFRSF25 (TNF receptor superfamily member 25)
- TSC22D4 (TSC22 domain family member 4)
- VWA5A (von Willebrand factor A domain containing 5A)
- WIPI2 (WD repeat domain, phosphoinositide interacting 2)
- XDH (xanthine dehydrogenase)
- ZNF507 (zinc finger protein 507)
- ZNF695 (zinc finger protein 695)
- ZNF747 (zinc finger protein 747)

Decreased expression (97):
ABCC2 ACBD4 ACTL8 AGMAT AP1S1 APOLD1 CABYR CACNA1H CCP110 CCRL2 CCT6B CLCN6 CLEC7A CLGN COL4A5 DENND1A DRC9 DRD1 EFNA1 FBXO22 FBXW7 FKRP GLCE GMEB1 GMPR
GPR157 GPR27 H1-3 H2AC13 H2AC14 H2AC15 ID1 ID3 IDI2-AS1 IFI6 JHY KIF13A LIN7A LINC03124 LOC390998 LRP3 LRRC20 LTBP2 MAP3K1 MFAP2 MGC12488 MTA2 MTCP1 MVD MYO1F
NCALD NLRX1 NOL12 ONECUT1 OVOL1 PCDHA5 PDE12 PDE6B PGR PIGN PMCH PODXL2 POLM RAB3A RLN1 ROM1 S100A2 SAMHD1 SEC14L2 SERGEF SGCG SLC12A9 SLC35C1 SLC6A14 SMARCD3
SND1-IT1 SRD5A3 STRN SULT1B1 TCTA THBS3 TMEM121 TMEM184C TMEM242 TNFRSF11A TNFSF9 TSPAN1 TTLL1 WDR91 ZBTB22 ZNF134 ZNF204P ZNF219 ZNF276 ZNF35 ZNF446 ZNF480
